Organism: Homo sapiens
Source: BioGRID ORCS
Library: Bassik Human CRISPR Knockout Library (CRISPRn, knockout, Cas9)
Format: Pool, positive and negative selection
Genes scored: 19970
Analysis: Phenotype scores based on log2 fold enrichments
Hit criterion: Score.1 (T-score) > 3.0 OR Score.1 (T-score) < -2.5
Study: Han K (2020), PMID 32238925

Hits (2431):
AC002472.1 PRDX1 NDUFA1 FKSG49 METTL1 UROS NHEJ1 ZMYND8 MBD3 CDK4 CCND1 PGAM5 GTPBP6 WDR24 HEMK2 CPD FBXO11 ZWILCH TRAF2 COX6C RNASEH2A PSME3 CARM1 AL031663.1 PFN1
ZSWIM7 ALG2 BRCA1 CLPP NDUFAF3 AC002398.9 PPA2 MET H2AX CTU2 DDX5 SAMD4B MRPL4 CRKL MRPL10 DNM1L CELF1 LSM12 H3C15 PDCL BEND3 PRKDC RHOA GTF3C1 MRPL18
CHD1 SEPSECS TEN1 TPI1 GTPBP8 MRPS2 HYPK IRS1 SP3 PCBP1 RIC8A MYC TGFBR1 DCLRE1B SGF29 MBTD1 SETD1A SPAG5 FUS SCO1 JUNB PTPMT1 HSD17B10 MRPS27 EIF1
TBC1D3B EDC4 POLR2L RPS29 WDR18 ATP2C1 TFAP2C MOCS3 ACTR1A ZSWIM8 UBE2Q1 TMEM165 TFAP2A MED24 RHPN1 YBEY URM1 MEF2D TGIF1 RTRAF AASDHPPT DPH3 TSEN54 NLE1 GINS4
FH PGLS UBE2J2 MLST8 CDC123 DHPS RSU1 AC002451.1 TYMS MRM3 COX7B POLG2 ANKRD40 INTS6 SBDS DPY30 FOS SCO2 GTF2B XPNPEP1 MAU2 DDX6 DGKD NSUN4 SP2
TOE1 LAMTOR4 TRAPPC1 UBE2H MRPL45 SDHA CXXC1 ATP5PD CDC37 PHF5A RASSF8 CPOX DPH2 TERF2 SUPT20H MRPL53 API5 DVL1 NIP7 CHTF8 FANCI UQCRFS1 ATPAF2 DNASE1 NDUFB11
OXSM PGM3 AIRIM MEMO1 SIRT6 VPS25 PRPS2 THAP11 SEH1L ELP3 OSTC SCRN2 NDUFS1 MED1 SDF2 MRPL11 ACAD9 OSGEP ERH SLC7A6 ELP6 HEATR9 NCAPD2 SCAF4 DOHH
PKM MED15 UBL7 TFDP1 MRPS18C C6orf62 RP11-51F16.8 KATNB1 YY1AP1 NRBP1 RPL32 RPS19 PPP2R5E USO1 RRAGC TAMM41 SNRPD2 ZRSR2 RBM12 FERMT2 EARS2 NDUFB9 PDCD2 RPL23A TOMM20
CTD-2545G14.7 MTO1 TADA2B C9orf78 GATAD1 SLC39A1 BHLHE41 RBBP5 PEX10 DMAC2 DUSP3 METAP1 MYO19 MARK2 ENO1 STT3A PTPN11 RPL27 MED16 UBOX5 LAMTOR2 BIRC6 DPH6 MAEA TARDBP
PRMT7 PGD PSMA7 TRERF1 USE1 FMC1-LUC7L2 RPL17 TSFM CTU1 TOMM70 FEN1 EIF6 SMU1 BTAF1 TFB2M RLF PRR12 PAQR6 PNPT1 CLNS1A HMGA1 RPE MTOR MARS2 RAC1
RPS27 ALG1 CCND2 UQCRC1 HDAC4 NDUFS7 DPAGT1 MPI RPS5 ATP5MF RAD51L3-RFFL PSMD13 REST DDX49 EXOC4 RNASEH2C DPH1 IPO9 MRPS15 OR4F17 MRPS16 UPF3B PRPF38A ATIC DTYMK
SNRNP70 CCT3 SSBP1 TRA2A DDI2 KMT2B PRPF19 TEAD4 PRPF3 RPP21 DKC1 PPP2R2A TRUB2 ALDOC BPTF GPX4 STARD7 CENATAC OSBPL7 LAGE3 TUBB4B WDR43 PHB1 TTC1 SEPHS2
PEAR1 CDC7 HDAC8 CDC73 G6PC3 RPP30 ARIH1 KIF23 POGZ HEATR1 DCTN2 PLPP2 PGK1 RWDD4 IMPDH2 UBAP2L CSDC2 GTPBP10 NHLRC2 PHF12 WNK1 TKT IMP4 TMEM147 NDUFAF1
CARS2 BCAR1 MED25 JKAMP H2BC18 XRN1 MTX1 RBM41 ELOC AC024940.1 THRAP3 MAPK1 ZMYM2 APEX2 GRB2 NUP205 VPS29 NAGK MTA3 MRM1 GFER NDUFS5 NUMA1 POLR3A KRTAP4-6
KTI12 IGF2BP1 COQ5 WDR83 BIRC2 YPEL5 SARS2 CCAR1 NSD1 NDUFAF5 CSTF3 PSMC3 MLLT11 KRAS CHERP CHCHD3 PTCD3 OR4F16 DMAC1 RPLP1 PDK2 SRSF6 MRPS25 NUBPL RCOR1
RNF181 THAP12 JUN VEZT USP48 RP11-322L20.1 FANCA MTHFD2 MTFMT NDUFAF6 FURIN MRPL36 SPMIP9 COASY PTGES3L EEF1D ITPR2 NDUFS2 RP11-127H5.1 CYC1 EMC1 BRD4 TAF5L PTRH2 COA7
AL354718.1 KCNJ9 RPS28 NAA10 DDX23 TMX1 RPL19 GLRX3 MRPS34 H3C13 AC073610.5 GPI RPL30 MPDU1 SCAF8 CDK2 PCNA TRAPPC8 NELFB DAZAP1 MASTL FITM2 S100A11 WDR74 HCFC1R1
AP1G1 IDH3A PSMB2 HNRNPH1 PKNOX1 CDC45 EIF3I RAPGEFL1 SEC62 USP15 AEBP2 FRG2B RRP1 AL138847.1 NDUFB7 TWNK ATP5F1A GPN1 ELP5 ANAPC15 HDGFL2 CHAMP1 FANCE HSPE1 CTDSPL2
SON STAT5B ASB7 N4BP1 IGHV7-81 KANSL1 VHLL KDM2A TINF2 NDUFA8 PDCD5 ATMIN XYLT2 CDC34 CTCF WDR77 PPP1R16A TFAM RER1 ACIN1 POLE3 RAB25 GFM1 MSL1 ZBTB48
PTPN2 TGFBR2 UQCR10 NDUFAF8 EIF5A FLII NFKBIA PFDN5 WWTR1 CIAO2B PELO RHBG CLPX RNF145 DHX8 ASH2L SRSF11 COQ2 DHRS11 GTF2H4 BRD2 PCGF2 PMM2 ARHGEF7 HUWE1
OTUD5 SCNM1 MICALL2 MCM9 AC012485.1 OPA1 ELAVL1 PIK3C3 UAP1 NAPG SRRM2 METTL4 UNC93B1 CATSPERQ ATP6V0C CYLD IMPDH1 TIMM10 ING3 THUMPD1 FUT8 NOL11 YIPF2 KCTD21 POLR2A
KBTBD2 MDM2 C8orf33 ACHE RNF8 APPBP2 MRPL28 TMED10 SHQ1 NSMCE3 MBOAT7 MEX3A CTAGE15 CSK TP73 SPAG9 U2AF2 CPSF3 VPS53 NOL6 BOLA3 MRPL15 PRPF38B IGF1R PGGT1B
NELFA ADSL ERCC3 SOS1 BAZ1B AL590822.2 FECH RNF4 DAP3 EIF4G3 SLC4A1AP VPS54 DHX33 CTC1 SF1 LONP1 TRBV6-6 RBM28 TGIF2-RAB5IF CENPX RPS6KA1 TPT1 DDHD2 RTF2 COX15
MNAT1 ZNF143 EXOSC2 HMCES RMND5A KM-PA-2 NDUFB2 PCBP2 SLMAP COIL MRPL46 MCAT PSMG2 NR2C2AP EFL1 EGR4 TCFL5 SACS MRPL22 AL118506.1 ATP5MC1 CCNT1 ZNF398 PIGS MRE11
FANCG MARK3 RP11-108K14.8 FAAP24 GBA1 RPS6KB2 NPEPPS INTS11 HCFC1 ORC4 XRCC2 DCTN3 PHF21A DTX2 ZNF691 KLHL42 FASTKD5 RP11-458D21.5 PRMT2 H1-10 ILK CCNQ CRYBA1 PPAT YKT6
CHTOP STN1 NDUFA10 MRPS5 RSBN1L DUX4L5 WDR75 NOA1 SYVN1 SPRR2D TK2 DOLK MOB4 POLR1A ZXDC TRIM46 UMODL1 TSR3 UBALD1 HIKESHI ARL4D LMNA RPL28 USP14 TRMT1
NOC4L TRAF7 CDK10 MECR FANCL TUBB6 FBL MRPL19 OS9 SUPT16H MAST2 NECTIN4-AS1 CENPS TNS2 MT1M SIN3A CHD8 WDR73 ATP5MF-PTCD1 DHFR ZMYM4 PIGL TUBB3 SINHCAF C1orf74
FAM91A1 ZPR1 FDX1 PRKAR1A SRSF3 YEATS4 ARHGEF11 WDR4 NOP58 CRLS1 GATAD2B MRPL27 RAMAC HASPIN RP11-894J14.5 AARS1 RPS16 TUFM HIRA SF3A2 RECQL4 ATP6V1H RP11-318A15.7 RP11-368I7.4 BUB1B
THOC5 EFTUD2 HAUS6 PEA15 RCL1 FNDC8 LIN37 COG3 CCL18 ZNHIT3 CLUH TIPARP FSCN3 TMEM203 MCM5 TAF2 SRSF10 TRBV5-5 FOXRED1 TOP1MT RNF168 COX6B1 MCM3 RPL7 RPS11
EIF2A SAMD10 RP11-544M22.13 CTC-260F20.3 AUP1 EWSR1 NRF1 ICMT RPUSD4 GML DNAJA3 IPO13 CCS UBIAD1 DDX55 THOC6 TEFM TMEM106A RPL7L1 UQCC3 NDUFS3 PRKCZ RPL6 TAF6L NUDT21
KANSL3 NGLY1 FLAD1 RP11-520P18.5 URB1 NUDCD3 PABPC1 VPS41 RNF26 POLR1B BGLAP PITRM1 RSL1D1 TARS2 C8orf17 MICOS10-NBL1 MIOS RSAD1 CCDC51 PWP2 BTBD2 PFDN2 MDC1 MAD2L2 SLC27A5
MRPL39 ALG12 RBFA QTRT1 ALG10 MAGEA9 NDUFB6 SP1 POT1 NCAPG2 AARSD1 RETREG3 RPUSD3 AGAP2-AS1 DHX15 S100A12 CCL5 TRPS1 PRRT4 CTD-2545M3.6 EIF1AX XRCC3 POP1 TRABD2A CAPG
COX10 GMPS VPS28 MTG1 TSLIG3B MTERF4 CTPS1 SPRR1A HS3ST3A1 SLC25A26 MBD3L4 HK2 SRCAP ATP8B3 ASPM PRELID3B AKT1 DR1 EXT1 KDM1A CCDC9 DCAF15 IFT20 DLX2 PRCC
PXMP2 PPIG MPHOSPH8 MED9 RANBP10 CATSPERZ MRPL49 EIF4B MPP3 RBBP4 SRP9 UQCR11 SF3B1 KCNK9 MRPL20 WDR25 TP53RK ABHD15 TPRG1L ADSS2 CRK E2F4 FANCC RAD9A SDHC
STRN DUSP11 ANAPC13 MRPS11 EXOSC6 RP11-603J24.9 RCC1L AAMP PIK3CA NOL10 SLC2A14 HSCB AOC2 POP5 ARMC7 MRPL55 PROCA1 ASPRV1 SGCA RAB10 KDM4B NPIPB6 IL6R RAD51 RPS6KB1
MLX UBE2G2 GMPPB KCNQ2 MTIF2 NDUFV1 NPM1 SMYD5 CEP85 MSI2 PPP1R36 KAT14 ARF5 ADAP1 STMN3 LYZL6 HYI AL590708.2 CDK7 ATP6V1F PPIL2 TRIT1 PPAN HROB RNASEH2B
TBC1D26 OR7G3 POLR2E PSMD12 RAD51D SNRPD1 TCP1 PPFIA1 EXOSC3 GJD3 TMEM167A KRTAP4-11 USF3 MT1B HSPA13 CWC25 SRSF7 EIF2S2 SART1 DLGAP1 CFDP1 NFAT5 NOB1 NPIPB15 C1QTNF12
MAT2A NDUFB4 HMGA2 EMC2 MFN2 NCAPD3 PRPF31 IGKV2D-29 NUDCD1 SPATA2L LSM14B RAB12 RERE CANX EVI2B LASP1 MCM6 PHF23 PSTK GAB1 ITGB1 MC1R NARS1 GNE COX17
SNF8 PUF60 UCKL1 TRMT61A ATP5PF GRSF1 TCIRG1 ANP32B NCLN WDFY1 METTL23 NUCLEOLIN NDUFB10 POLG RANBP9 WARS2 CDIPT MTRES1 MRPL35 RRN3 MRGPRF SREK1 C19orf67 AC131097.4 HNRNPF
SAFB MCRS1 KANSL2 KDM8 RAPGEF1 BLTP2 G3BP1 ALDOA DDX1 RAD1 TLN1 SUCLG1 GTF3C5 OSBPL2 PES1 NDUFAF7 DNAJC5 AP001468.1 AC093157.1 MRPL57 E2F2 AP3D1 UNC119 LSM3 CDKAL1
PLEKHN1 CD68 LETM1 SURF6 TOP2B TMSB10 LMBR1L METTL3 ZNF384 COX4I1 RND2 DGAT1 SLC33A1 HSD17B12 DDX28 MRPL34 RBM33 NDUFB5 RPL18 TAGLN2 TOMM40 TUBGCP2 MRPS26 EHMT1 SARNP
FDX2 GPX2 RPN2 TBX2 ELP1 TUBG2 TRMT10C SLC39A4 VARS2 SCAMP4 ACLY PSMB1 PRDM2 PSMF1 GNA13 PRPF6 YEATS2 RFX7 MRPL41 TBX10 RBM14-RBM4 AC116407.2 DCAF1 ATP1B3 BLM
EZH1 WBP4 RUSC1 DYNC1H1 PSMD7 RPS12 MLF2 MADCAM1 AVIL CMTR1 PMPCA ACBD4 WDR26 AKAP19 ARMC6 PPIAL4D UTP4 AGRP PTK2 PPM1D RABL2A NPHP3 SNRNP25 ZNF519 CDC26
MVD PSMA1 TOP1 CTRC SENP3 NHP2 DIS3L SGMS1 AC114546.1 MKLN1 SSR3 SF3B2 RABL2B RSF1 RBP5 LTO1 EIF4G1 RPL31 B4GALT3 DNAJC2 CHRAC1 UBE2Z RP11-487E13.1 VARS1 CELSR1
FHOD1 MAPKAP1 ISCA2 ADAM11 PPP2R1A CUL2 TIMMDC1 ARHGAP28 TSPAN33 ATP5F1B KAT2A ST3GAL3 TXNRD1 ZNF207 MORF4L2 HSPA14 PYGO2 THAP5 ZNF789 TESMIN RP11-1407O15.2 WAPL HSP90B1 PKMYT1 WDR5
MRPS28 DCPS NLK LAMA1 TNFSF12-TNFSF13 E4F1 G6PD RAD23B GET1 ARHGEF2 PRDX6 FBXO22 DUS1L MRPS6 GEMIN6 UNC45B ETFBKMT RPS4X TADA2A USF2 EIF2B4 DSTN MRTO4 PERM1 ZNHIT2
MCM7 RPS18 ZBTB17 SLC7A5 BUB3 YARS2 DIAPH3 ARHGAP30 RPSA2 RP11-192H23.4 RP11-126K1.2 BUB1 MYT1 NCBP1 INTS15 OR52R1 PAQR4 ITLN2 LRRC37A2 BIRC5 AFG3L2 DDX42 TBC1D9B IGKV1OR2-108 CRLF3
DBNDD1 ESCO2 NEK8 GAPDH AURKA TUBE1 YRDC MPV17L2 LRWD1 USP17L23 ITGB3 EXOSC9 RPL37 RPN1 URB2 TELO2 SPIDR ZC3HC1 RAPGEF6 YJU2 MMS19 LLPH OARD1 ARHGDIA ATF1
ILF3 STAT5A CDS2 TGOLN2 RPIA PHF13 RP11-287D1.3 PLEC RFXAP RPL18A SNRNP40 SIGMAR1 HAAO TRAPPC2L ELP2 PAGR1 MRI1 EXOC8 PER1 PKN2 RAB3B TPM3 HOMER3 TRAIP CNPY2
IFITM3 WDR7 ZFYVE26 CCDC134 AC138655.1 ICE2 ORC1 CCT8 SBNO2 TTC7A PDCL3 NFKBIB UBE2C RPL35 ATF6 IFFO1 NAT10 CTC-429P9.4 LINC02593 FARS2 CEP250 XPOT ATXN2L RHOT1 RNF25
PSMG3 ANKRD20A4P AC004076.7 FNTA HOXD1 HSPA5 LIG4 EVI5 EXOSC7 AHCYL2 PAPOLG SRARP HSF1 KARS1 PLGLB2 PPP6C SHBG MAP3K12 CUL1 SLC13A2 CLDN6 ZNF581 PDSS2 ZNF319 PHACTR4
LRRTM4 ATOSB CDCA3 TRIM52 MTIF3 GOLGA8G AP000688.1 CSE1L GPT PDPK1 RNH1 YY1 EIF3A DCAF7 MRPL37 RPTOR DHDDS BRAT1 OR2AT4 ONECUT3 MFAP1 TBCD XRCC1 PSMD14 TXN2
AC083862.1 PSMC1 UBE2D3 LYPLA2 TBC1D29P MRPS18B PILRB MTRFR GINM1 H2AC21 CIMIP2B RP11-795F19.5 DOCK1 BRF1 PDZK1 UBA52 TNK1 C1QL1 HECTD1 TMEM98 COQ4 RELT LYLDT1 CDCA2 PGBD2
TUBB8 UBE2Q2P16 GOLGA6L19 AC009065.1 EMSY MYL4 NFE2L2 OGT LAMTOR3 USP24 PIK3R5 NUTM2F MRPL44 DCST1 ANKAR HNRNPH3 POLD1 CNTNAP1 YARS1 NCOR1 SLK PARS2 MRPS21 MRPL43 LCN12
FRG1BP RP11-481A20.11 GABPB1 SNRPG SOD1 GATD3 C2CD3 ERAL1 SPCS3 CCDC183 REXO1L10P PSMA5 SFTPB EIF2AK3 CPSF6 WBP1 CYCS UGT1A9 DNAJC11 CHFR GRWD1 NUP210L SPDYE2B RRM2 RRAGA
HARS2 DDA1 MCMBP TMEM52 SRRD MORN2 COX5A CHMP5 PBK RCC2 EIF1AD CHRNG KIF11 POLE C1R KIF2A PFAS UBTF BRAP UFC1 ARID4B RAB24 TEX10 CEP55 RFT1
CCDC24 RRAS DENR ARPC1A DUSP14 IER3IP1 HJURP TMEM53 MIEF2 MTPN RP11-542C16.2 COX5B NIT1 PIGF PEX16 HAX1 SPATA20 PPDPF FAM117A RBM4B AC061992.1 ECM1 EIF2S1 PGAM1 CPSF4
ECSIT LUC7L3 DUS2 TSR1 TNS3 DSCC1 DBF4B B3GALT6 AFG2A DUX4L4 ALOX12B CRYGA FCGR1A GALT HPCAL1 BRD8 REXO2 PRR15L SLC38A1 RAB34 PGAP3 RP11-618P17.4 EIF3H FADD CCT2
NAA20 INSIG2 GON4L SDHAF2 KRI1 SPSB2 KLHDC3 LIPT2 ATP5F1EP2 ISY1-RAB43 AC011997.1 NQO1 EPHA1 LAMB2 MAPT RBBP6 ST3GAL1 COPB2 SYNRG CASC3 PDS5B KLF15 PAF1 SAP130 CNPY4
FMNL1 SLC25A10 GOLGA2 PDXK STX10 GOSR2 ZBTB1 PAXIP1 ZDHHC2 BIRC7 TMEM44 HAUS1 AC009060.1 MTCL1 FLT3 HLCS LDLR PRKCSH TSPAN31 HAP1 ARL4C DDX52 PISD GNB1L CEP192
ANKRD13B PTAR1 MROH5 AC124890.1 MRNIP SLC7A1 GTF3C4 ELP4 WDR53 CDRT15P3 RP11-162A12.2 HNRNPU ITGA3 RPS26 SDC4 TRIP10 IGKV5-2 MRPS7 TRIAP1 MAP1S MUS81 H2BC12 ZFP41 ATOX1 ATP6V1E1
CCNB1 RAD23A STAU1 GINS2 QRSL1 SLC39A9 MRGPRD RHEBL1 MTERF3 RP11-683L23.1 CTTN XRCC6 MGAT1 AKAP1 PIAS3 OXGR1 PHF20L1 ADAP2 NKX1-2 AC007040.11 AHCY AKT2 KLF10 SELENBP1 DLG5
KNTC1 TBC1D5 HMG20B SIRT2 TBX21 SETD4 CCDC102A NACC1 SWSAP1 OR6N1 CDAN1 LYRM9 ANKRD52 AC144568.2 ACTB COL1A1 CRYGC ETV3 RPS3A SMARCE1 TBP UQCRB PIBF1 FXYD7 INTS3
WNK4 CEP97 PLCD3 KLHDC9 TEDC1 MOGAT3 POLR2J3 PRR9 HSD11B2 PTDSS1 SMG7 YAP1 TPX2 PLEK2 NCAPH2 SLC35F6 KRTAP1-1 POMK GTPBP3 SLC46A1 SSMEM1 CFAP141 NRDC GATB TMEM50B
H2AZ1 BCAP31 EPB41L3 SENP6 GPHRB GTPBP2 LSG1 OLFM2 OXLD1 PNPLA7 CD1D FGF10 NFYC NME2 RAB13 DLGAP5 NME6 ERLEC1 DMAP1 C19orf25 TTC14 PRAMEF5 TIMM23 L34079.2 SNU13
PEX5 TTC4 KCTD2 PNPLA8 WDR83OS WIZ MIDN TUBB RP4-758J18.2 RP11-51L5.7 B4GALT7 RFWD3 SMG8 KREMEN2 TMEM141 CPA5 CCM2L TMEM161B OR5B21 SMKR1 FNTB GSTP1 MIPEP DDX21 FGF19
GOLGA3 OMP PPY PSMC4 SPR TCOF1 THBS3 TM9SF2 PRORP TMEM50A IGHV4-59 RACGAP1 GID8 MRPL17 THADA SLC66A2 KRTAP2-1 DNAAF10 HEXIM2 RP11-399J13.3 CNOT9 HNRNPK CHMP1A F2RL3 GPATCH8
DNAAF11 BCAS4 CEP63 KIF18A TBC1D3C CCR10 MLLT6 QARS1 MRPS22 CIP2A HECTD3 SKIC8 SCGB1C1 GSX2 OR9K2 SPOUT1 SEM1 FES NBR1 RPS9 SCNN1D UCP3 ZNF217 H3C2 CREB3
KLF1 RUNDC3A HBP1 RTEL1 EEFSEC TMEM229B AC024592.12 RP11-5A19.5 RP11-613M10.8 CCNA2 CDKN2D DNM1 EIF4A1 GLI1 MSH4 NDUFA7 NDUFC2 TRAF6 UBB PRP4K ARTN ZBTB11 CLDN18 UBA6 VPS35
MOAP1 KLHL25 PHYKPL PIGM CC2D1B GKN2 PRELID3A LAMB1 MVK PARN PMP22 MAP2K4 TRA2B ESPL1 EIF4A3 EBI3 TUBD1 ARL14EP RP11-468E2.4 ENO2 FAT2 IDH3B NACA RP9 SFPQ
H2BC13 PARG ANAPC10 ATP5MG RALBP1 MRPL3 CFAP298 RBM25 SMAP2 CAPRIN2 RPAIN CORO6 DHX36 CCDC57 LINC01599 RP11-345J4.3 AL117190.2 CENPE RARA RPLP2 SLC5A3 SUMO2 SNRPB2 SOX15 ATP6V0D1
CCT5 SNAPIN RNF121 FSD1 ELOF1 MCM8 MED19 KIF4B ST7-OT4 LCN15 GPR152 PRAMEF26 AC068987.1 TMEM267 MTRR SPTA1 TOP3A VEZF1 TNFRSF6B ATP5MJ CARNS1 AKIRIN1 LAS1L CISD3 AL365202.1
ETV4 INPP5A SRSF1 SSRP1 VPS72 ZNF213 PMVK MAST1 DNTTIP2 CHPF2 CELF4 DOCK5 BRIP1 MRM2 AC005477.1 SPRR2B TRAF3 SUMO1 BCLAF1 FAM3C TSPAN17 OR4D1 MED31 ATAD3A ZMAT5
GADD45GIP1 GPR155 KLB RP11-599B13.6 IFNG PTPRM TAF6 SUPT3H RUVBL1 NFS1 POLR3C TDP2 MRPL14 TMEM38A DHX58 NARS2 CMTM1 TUBGCP5 CENPP STK3 CDC16 MARCHF6 GLMN PDSS1 MTBP
UQCRQ UIMC1 ZNF551 LINC00999 CTB-96E2.2 FANCF LSAMP SLC35A2 H3C1 EIF3M FBXL6 GPN3 YTHDF2 WDR33 ALOXE3 ACSF2 CDIN1 DENND5B WDR86 RP11-403P17.5 ARSA ELL CLSTN1 TOMM22 UPF3A
VMP1 TMEM79 DYNLL2 RFLNB RIPOR3 AC104841.2 NAA38 RPP25L GARIN2 CASTOR3P CCL4L1 SPACDR SSC4D RP11-343C2.12 FOXM1 SFSWAP SRP72 CNBP CHAF1B PUM1 SNRNP27 CELA3B RHOD ESF1 MSTO1
NDC1 CMTR2 TRABD YJU2B ACTG1 GGCX KPNB1 NKTR SMC1A CITED2 SYT11 TNPO3 ATP6V0A4 NBPF1 SMG9 ACRBP LCE3C GPR20 MDH1 RPS15 AURKB NOLC1 PDCD6IP UBE4B TMEM161A
EPN3 NAA35 CYREN C12orf57 OR10P1 BCDIN3D OR6B2 AL357673.1 CACNA1C HCK CIAO1 POLDIP2 GATAD2A UBFD1 MAPK15 POTEG DDX11 EEF1A1 IL9R PPP1R8 XRCC5 HDAC3 NCSTN DROSHA PRPF39
CCDC88A ELMO2 CPED1 SERP2 AC110619.2 EVI2A F2RL1 FAAH FARSA MSTN GNB3 MYBL2 TAF15 NPC2 THG1L WRAP53 OR1M1 CHMP4B CCDC27 EXOC3L1 PRED62 ATP5F1D NDUFAB1 NDUFS8 RPS27A
USP1 DYNLL1 FASTKD4 GTPBP4 TTI2 PAAF1 PABPC1L ADAT2 CREB3L4 SEC14L3 WDR38 ATP5F1C FABP6 GFPT1 PEX1 PSMA3 PSMC2 SLC18A1 GFUS ZNF226 PSMG1 VAMP3 ARPC2 WDHD1 CPSF1
TDP1 CLDND1 ABRAXAS1 TMEM60 OR10T2 PRICKLE1 TMEM102 VSTM2B C12orf71 CD63 NEUROD2 POLD2 FARSB GDF11 MPRIP UBR4 BCL11A DNAJC10 DGCR8 AFG2B SLC25A22 DYNC1LI2 GTF3C2 PA2G4 RAB6A
VAMP1 VAMP7 PHB2 ARL2BP OR4E2 PRDM10 TM2D3 NEURL4 PGBDF VMA12 ADCK5 ATP6V1A MTHFD1 SNRPA1 UBE2I TSC22D2 MED6 ZNF277 MESD MRPL51 ZNF512 SLFN13 ARL5C MICOS10 AC019206.1
GART PIK3R2 SOX10 TSC22D1 POLR1G ZNF638 DERL2 CPSF2 EXOC2 SRCIN1 BLOC1S2 SNHG28 PRAMEF10 LINC02875 ARF6 CIDEA COX11 KCNJ10 LORICRIN PLOD1 RAD51B GRK1 BMS1 SMC4 ZNRD2
DDX19B MON2 MYCBP PRPF40A NAA25 RNF135 OR10Z1 NADK2 ZFC3H1 OR4S2 TMEM240 RP11-500M8.7 C1S RABGGTB SUPT6H TNFRSF1A SOCS3 HELZ FBXL5 NSMCE4A UNC45A XPO5 MRPL32 RBM42 NAA15
ZCRB1 SPATA32 EIF4E1B IQCF5 RIPOR1 RP11-133K1.2 GBP1 P2RY6 TRIM24 MAD2L1BP CDK2AP2 TPRKB MRPL2 SCLY MRPL48 RNF31 THAP1 PCMTD2 ZNF839 ATP13A1 ORMDL3 RPTN CFAP97D1 CTD-2410N18.5 RIC1
ARRB1 IFI35 TUBG1 CABIN1 FGFR1OP2 MIS18BP1 PRR11 SLC50A1 ZBED5 TSLIG2 THTPA GLYR1 NUP35 NME1-NME2 CD300LG POLR3H IBA57 HES3 RP11-93B14.6 EEF2 PPP1R10 DYSF NOP14 GSTO1 FAF2
COG4 NGDN TRAJ41 IMP3 BRIX1 EMC3 MYL12B ATP6V1C1 CDC6 IFNAR1 RPL4 CCDC6 CCP110 SERINC3 BRI3 INTS1 PPME1 LIN7C FAM222B NMRAL1 KIAA1549 FAM204A CYBC1 EPPK1 TAS1R3
OR1N1 VMA21 NKPD1 STON1-GTF2A1L ZFP69 GS1-393G12.13 MED17 ISG15 ULK2 COMMD5 CNOT7 TM9SF3 HAPLN2 INTS5 ORAI3 CMTM7 NAPEPLD AC004824.2 ATP6V1B2 CAV1 CD48 CSF3R RAF1 SUPV3L1 H4C2
P2RX2 OBP2A UGT1A8 UBE2R2 NUP107 UTP23 TMEM107 NSMCE2 RPRML RP11-45M22.4 LINC01549 ABCB7 NRCAM LY6D RCE1 TRBV6-5 IGKV4-1 RETREG2 WNT5B ZNF414 SAT2 OVCA2 LCN6 ALG14 AL391152.1
OMG PRKAG1 PSMD3 RBM4 TEAD1 ZNF282 RBM34 JMJD6 PIGN IGKV2D-26 TRNT1 SRRT MIF4GD HES4 MRPL38 ALG9 SPACA3 VMAC CPSF4L KHDC1L PCLAF HUS1 POLRMT POR SHC1
CCT6B MAP3K2 PNKP CA14 GLRX5 HCN3 VPS16 KRTAP9-3 ZBTB46 SPDYE1 IGFBPL1 FRG2 CR769776.1 RP11-81K2.1 ALDH3B2 ALOX12 RPL13 TRAF4 SLC35E2A DEAF1 PRDM7 OIP5 ANGEL1 ARMC8 OPLAH
IGKV1-37 GRHL1 PEX26 BMAL2 SMC6 WDR59 LMBRD2 ZNF837 PGA3 RP11-201K10.3 ANKRD49 CDKN2B PRMT9 MYBL1 IRF2BP1 CAPRIN1 USP9X CABLES1 DDIT4 SOCS6 RNF150 LUZP1 RMC1 PDHA1 SLC16A1
FCHO2 VGLL4 C12orf43 STK17A SETD2 CBX8 MPZL1 FZR1 NPRL3 AL022328.1 GOLGA7 KEAP1 PHLDA1 AXIN1 ANXA11 CECR2 KHDRBS1 ZNF639 FXR1 DAPK3 RNF5 AC022498.1 PURA SKIL AHDC1
DRG2 FOXC1 WDR37 CNOT11 ARHGAP35 SPRYD4 LPP TAOK1 ATG7 ZNF800 RYBP ZNF668 ROCK2 PCGF1 CCM2 ARRDC3 MPC1 CDH2 CSDE1 NPRL2 CAB39 AIP STIP1 UBE2G1 DEPDC5
CUL5 KCTD1 SPOP KIRREL1 SENP8 IRF2BPL ARIH2 ETS1 RB1 PDAP1 DHX29 RALGAPB KCTD15 RUNX2 PTPN12 MIER3 MIDEAS KRIT1 DPF2 TSPYL2 CDYL CAND1 CDKN1A SMARCC1 BMI1
NFIB CCDC32 NFIA CTNNA1 MNT DCUN1D3 PIK3R3 GTF2I KMT2D PTEN ELK1 AP2M1 RING1 TIPRL PSIP1 MYH9 AMBRA1 ZBTB10 PHIP TSC2 RUNX1 KDM4A PLXNB2 NCOA6 USP7
LATS2 ARID1A CBFB STEEP1 SAV1 TSC1 SUV39H1 FRYL ATXN7L3 NF2 CDKN1B AHR ZMYM3 ZIC2 ZNF292 EP300 BAZ2A KDM6A FOXE1 MAPK14 ARNT PTPN14 EGR1 MTF2 EED
PDCD10 CEBPB CHD7 SUZ12 CREBBP PHF6

Screen: Cell-essential genes and growth restrictive genes in spheroid growth conditions in NCI-H23, 3D spheroid growth
The authors grew cells on low attachment plates to allow for 3D spheroid growth which more closely mimics the tumor environment|KO of genes with a positive T-score results in increased proliferation, suggesting the gene normally acts in a growth restrictive manner. KO of genes with a negative score  results in decreased proliferation, suggesting the gene normally acts in a cell-essential manner
Cells: NCI-H23 (Lung Adenocarcinoma Cell Line)
Setup: Timecourse, 21 Days, 3D spheroid growth
Phenotype: cell proliferation
